Organism: Homo sapiens
Source: Harmonizome dataset Carcinogenome Chemical Perturbation Carcinogenicity Signatures
Set type: small molecule perturbation
Association: gene-small molecule perturbation associations by differential expression of gene following small molecule perturbation
Measurement: gene expression by L1000 assay

Increased expression (8):
- ABHD4 (abhydrolase domain containing 4, N-acyl phospholipase B)
- CCL2 (C-C motif chemokine ligand 2)
- DNAJB2 (DnaJ heat shock protein family (Hsp40) member B2)
- HBA1 (hemoglobin subunit alpha 1)
- HBB (hemoglobin subunit beta)
- KDM5A (lysine demethylase 5A)
- ZMIZ1 (zinc finger MIZ-type containing 1)
- SOCS2 (suppressor of cytokine signaling 2)

Decreased expression (14):
- BASP1 (brain abundant membrane attached signal protein 1)
- MRPS16 (mitochondrial ribosomal protein S16)
- HACD3 (3-hydroxyacyl-CoA dehydratase 3)
- PCCB (propionyl-CoA carboxylase subunit beta)
- TRAPPC3 (trafficking protein particle complex subunit 3)
- UBE3C (ubiquitin protein ligase E3C)
- DERA (deoxyribose-phosphate aldolase)
- KIF14 (kinesin family member 14)
- JMJD6 (jumonji domain containing 6, arginine demethylase and lysine hydroxylase)
- EIF5 (eukaryotic translation initiation factor 5)
- CHMP2A (charged multivesicular body protein 2A)
- CCDC86 (coiled-coil domain containing 86)
- S100PBP (S100P binding protein)
- WDCP (WD repeat and coiled coil containing)

Set: CRCGN016_MCF10A.WT.HP_24H:I19
1,2-dichlorobenzene 100.8 um perturbation at 24 h in MCF10A.WT.HP (Carcinogenome)
